Gene set: Ofloxacin-30 mg/kg in Water-Rat-Heart-3d
Species: Rattus norvegicus
Database: Enrichr library DrugMatrix
Set type: genes differentially expressed in rat or human cells and tissues after a compound
Resource: https://ntp.niehs.nih.gov/drugmatrix/

Up-regulated or higher (289):
Acadm, Acot13, Acta1, Actn2, Adgre5, Adora3, Adprhl1, Akr1b1, Akr1c14, Alas1, Aldh6a1, Ankrd10, Ankrd13c, Anxa1, Arl2bp, Arl6ip5, Arl8b, Asxl1, Atg16l1, Atp1b1, Atp2b1, Atp5f1a, Atp5f1c, Atp5mf, Atp5pb,
Atp5po, Atp6v1f, Bag3, Baz1b, Bckdhb, Bhlhe41, Brox, Btbd1, Btbd8, Bzw2, C1qb, Calm2, Capn15, Casq2, Cav3, Cavin1, Ccdc141, Ccdc80, Ccng1, Ccni, Ccnt2, Cd36, Cd63, Cd74, Cdipt,
Cdk1, Cert1, Chchd3, Cltc, Col1a1, Col4a5, Col6a1, Col6a3, Coq3, Cox5a, Cox8b, Csrp3, Ctnnal1, Ctsf, Cycs, Dapk1, Ddx1, Decr1, Dennd5a, Dnaja2, Dnajc8, Dsp, Dstn, Dusp11, Dyrk2,
Ece1, Efr3a, Ehd1, Eif3h, Eif4g2, Eln, Faap24, Fahd2a, Fam162a, Fbxw5, Fgf9, Fgl2, Fh, Fhl1, Flna, Fth1, Gadd45a, Gclm, Gda, Gdi2, Glod5, Glul, Gpcpd1, Grpel1, Gspt1,
Gsta2, Hadh, Hadhb, Herpud1, Hmga2, Hmgb1, Hmgn1, Hnrnpa1, Hnrnpk, Hnrnpm, Hrg, Hspa8, Hspb6, Htra3, Ifngr1, Ilk, Inhbe, Ints13, Irak1, Itgb1, Itpa, Ivns1abp, Kat2b, Kcna2, Kdelr1,
Kdelr2, Khdc4, Lamtor2, Ldhal1, Ldhb, Lgals3, Lhfpl6, Lmcd1, LOC100910558, LOC685548, LOC690109, Lrpprc, Luc7l2, Lyz2, Map3k12, Marchf6, Mat2b, Mdh1, Mdh2, Mgp, Mier1, Mlip, Mmp2, Mrpl17, Mrpl18,
Mrps30, Msl2, Msl3, Mtarc2, Mtrf1l, Mtus1, Mxd4, Myh11, Myh9, Myl3, Napg, Ndel1, Ndfip1, Ndufa10l1, Ndufa5, Ndufb7, Ndufs2, Ndufv2, Nek7, Nek9, Nfe2l2, Nfib, Nlgn2, Nme2, Npm1,
Nptn, Nptxr, Nr0b2, Nr1d2, Nt5e, Obscn, Osbpl9, Pcolce, Pdk4, Pdlim1, Pecr, Perp, Pfdn2, Plaat3, Pld2, Pln, Pmp22, Pnrc2, Pofut2, Poglut3, Pola2, Popdc2, Postn, Ppfibp1, Ppp1cb,
Ppp4r3a, Prc1, Prdx1, Prkar1a, Prodh1, Prpf39, Psma2, Psma4, Psmc1, Psmd2, Ptcd3, Ptpn11, Pts, Rack1, Rapgef5, Rbm39, RGD1561181, Rheb, Rhobtb2, Rnasek, Rnf10, Rpl12, Rpl23, Rpl32, Rpl6,
Rps11, Rps17, Rps19, Rps20, Rps3a, Rps5, Rps6, Rps7-ps20, Rps8, Rpsa, Scn4a, Scn7a, Sdf4, Serpini2, Sesn1, Sh3bgr, Slain2, Slc16a1, Slc25a20, Slc25a4, Slc40a1, Slc4a1ap, Sln, Snrpel1, Snx33,
Sorbs1, Sparc, Sptbn1, Srsf11, Ssr3, Stmp1, Stt3b, Sub1, Sulf2, Tacr1, Tagln, Tagln2, Tarbp2, Tcp11l2, Tgoln2, Timp2, Tle5, Tmed2, Tmed9, Tmem212, Tmem50a, Tmem65, Tmod1, Tnf, Tns1,
Tpm2, Trappc13, Tspan12, Txn1, Txnip, Uba2, Uqcrc2, Uqcrh, Urod, Vdac2, Vdac3, Vim, Ybx1, Zfp36l1

Down-regulated or lower (311):
Usp5, Dmac1, Sert1, Babam1, Tmem38a, Sms, Sdhb, Lgals3bp, Ppp2cb, Prph, Hopx, Tmem147, Eef1b2, Snrnp27, Tyrobp, Ywhah, Chst10, Clpx, Bri3, Ppp1r18, Cox18, Itm2c, Mims1, Alpk3, Tpm1,
Dhdds, Smpd1, Git1, Atp6v0b, Mrps25, Banf1, Gabarap, Plpp3, Slc48a1, Dock9, Cops9, Pfdn1, Immt, Pcbp4, Slpi, Kiaa1191, Hcfc1r1, Higd2a, Tmem14c, Mrps16, Dhrs7c, Dram2, Myadm, Snapin, Psmg1,
Rexo2, Rps10, Rd3l, Gja1, Snx5, Crat, Mbd3, Pabir1, Timp4, Psme1, Ivd, Ucp2, Acads, Alas2, Snx3, Nrep, Hspe1, Pgk1, Gnb1, Tcea3, Pitpnb, Dhrs11, Serpinh1, Vps25, Scn1b,
Calm3, Lsm5, Tsc22d4, Rnpep, Cul3, Echdc2, Swi5, Pkig, Bola3, Mef2a, Shb, Fam111a, Babam2, C18h18orf32, Slc4a3, Pla2g5, Cpd, Rai14, Ldha, Serf2, Ndufs7, Rab11b, Ddx6, Nudt3, Mmp15,
Fech, Efnb3, Rtl8a, Cox6a2, Hk1, Clcn1, Snw1, Arhgap21, Cox7b, Ube2f, Lix1l, Igfbp5, Hacd1, Mrpl43, S100a16, Shank3, Trim28, Pip5k1c, Lrrc4b, Fads3, St3gal6, Pcsk6, Hhatl, Ciao2b, Ctdsp1,
Puf60, Timm21, Napa, Rhot1, Mcrip2, Prps1, Mvk, Ppp1r3c, Lamtor1, Plpp7, Pacsin3, Abcf2, Lamtor4, Ntmt1, Atp6v1c1, Ca14, Fhl2, Pacsin2, Abcf1, Spink8, Mag, Lmod2, Dnpep, Igfbp6, G0s2,
Ube2b, Pkdcc, Coa5, Fbxw11, Acaa2, Smyd2, Samm50, Pdlim3, Ppp1r9b, Ibsp, Armcx3, Furin, Rnf114, Slc38a2, Zeb1, Cox14, Ptpa, Gpx3, Ckm, Slc12a7, Marcksl1, Dus1l, Cops4, Atp5f1d, Nid2,
Rpl10, Atp5mc2, Anxa5, Rab3a, Mcee, Mrps24, Xirp1, Tnnt2, Bckdk, Sf3b2, Hrc, Tomm22, Phb2, Atp5mc1, Adamts1, Tnni3, Pcsk7, Tln1, Plec, Phospho1, Maf1, Mrpl41, Pmvk, Cdkn1a, Acadl,
Mpc1, Uap1l1, Selenow, Klf9, Tmcc2, Pmpca, Pole4, Atf3, Gc, Alb, Rab29, Col4a1, Psmb3, Wbp2, Cox17, Psmb7, Smad5, Ca3, Rasl10b, Kmt2b, Phlda1, Tmem126a, Anapc11, Dot1l, Coq10a,
Iqsec2, Rhoc, Lman1, Gpc1, Btg2, Csde1, Kansl3, Rere, Penk, Mrps33, Ndufb10, Tmem50b, Psmc2, Cdc5l, Adam15, Wdr83os, Mrpl16, Tmem141, Bmal1, Mrpl45, Ltbp4, Card19, Uso1, Macrod1, Araf,
Bsg, Tmem256, Timm17a, Kgd4, Ndufaf8, Ctbp1, LOC100910973, Phpt1, Cyb5a, Rpl10a, S100a1, Rpl39, Tubb5, Kcnk3, Plcg1, Psmd11, Smtn, Hprt1, Pgap6, Tspan3, Zfp330, Plxnd1, Tmem134, Rps15, Slc6a18,
Eef2, Echs1, Cavin3, Cox10, Cisd1, Ccnd2, Pklr, Tubb4b, Phldb1, Acss2, Ndufb11, Rbpms2, Mylk3, Ndrg4, Guk1, Fos, Prpf6, Abra, Pmm2, Micos10, Atp5mc3, Baat, Mybpc3, Egln3, Akt1,
Cxcl11, Stk10, Apoc1, Ncln, Pcmtd2, Sec31a, Ndufb5, Ehd4, Fermt2, Larp4b, Vegfb
